# BRD-K69480055

Organism: Homo sapiens
Source: Harmonizome dataset LINCS L1000 CMAP Chemical Perturbation Consensus Signatures
Set type: small molecule perturbation
Association: gene-small molecule associations by differential expression of gene following small molecule perturbation
Measurement: gene expression by L1000 assay

Increased expression (191):
CXCL3 GUSB TBL2 KDM6B CENPT IL1B DEDD G0S2 PDSS2 ARL4A GSTT1 TSPYL2 KLHDC2 ZC3H12A CNTN1 REG1B HESX1 MDH2 MIA3 SRPRB CAMTA2 ZFPM2 DMRT1 ARRB2 KCTD13
CIRBP GPR19 FUT1 MED8 PID1 ARID5A CRTAM B4GAT1 CCL20 DENR SCG5 UPP1 SFI1 SKAP2 CDH18 PPIP5K1 AIRIM DEGS1 YJU2B NAPA TIMP2 ICA1 PRL GRIK2 ARHGAP45
IER2 TTC19 AKIRIN1 LEFTY1 RNFT2 SIKE1 ICAM1 GYG1 RAP1GAP2 ERP29 APOD MT1H ASS1 CYTH4 NARF PIM1 BMAL1 TXNL4B ATPAF2 FKBP9 GID4 UBE2O MMP3 OPCML MUC3A
KLF11 SMARCD2 ELMO2 HPCAL4 PPP1R17 RIT2 DECR1 SPINK2 CHKB PHLDA2 CHAC1 MT1X STXBP5L ATG4B MINK1 DCAF15 STAG3L4 MYT1 SYNGR4 ADGRE2 ZCCHC10 YBX2 MT1HL1 TSNAX OSBPL8
PINLYP SURF1 RALYL CADM3 MAPK8IP3 NDUFB2-AS1 ZBTB48 BRD9 ERI3 C5AR1 EMC1 CST8 CXCL2 GCAT SASH3 DHPS ST8SIA5 TAF11 LIF GRK6 GINS2 TDG GPR17 SLC16A7 MLX
CSK NDUFA9 SYT17 RASL11B BMERB1 TNNT1 ACSL1 NFYC SPSB1 ROBO1 CTSW TMEM184C PLK3 JUND RAB7A ZP2 GFPT2 FCMR TUFT1 ASB8 CAMSAP2 CBLN1 CRYGA SNCB SOD2
SPI1 COLEC11 TMSB15A ZNF669 ZFAND6 PCLO RNF187 IFRD1 GTPBP8 TAGLN3 MMP19 ELAVL4 DOCK3 PPIE GSK3B CHIC2 PPP2R5B EMC6 CRNN CMPK1 DOC2A VPS4A TSN MNT AKAP12
TRIT1 HAGH ULK2 SCAMP5 TRIM2 MMP1 GRIN1 SLC25A4 INHBE ATP6V0C GABRG2 PCGF1 VSIG10 RAB31 DNAL4 IL1A

Decreased expression (229):
CDK2, PER3, MSH2, UBE2A, URI1, DLGAP5, MAG, TRIP11, ALDH18A1, NSD2, C2orf68, NNT, PTTG1IP, MYOF, DHX57, DTX4, TBL1XR1, ANKRD26, SMC2, CD177, CASK, RPS2, CDC123, B3GNT2, ANAPC1,
PARP4, NCBP1, RGS9, AP3B1, TCERG1, ECHDC1, MTM1, SUPT20H, ECPAS, GNAQ, GCLM, ZC3H13, SRSF1, TCEA1, AGPS, E2F5, PGF, JCAD, LMAN1, ZNF22, ZNF395, BICD2, TDP1, CDC50A, ZNF638,
DCTD, PHF3, EXOC2, CDK18, PAPSS1, CDKN2A, NEK9, PLCE1, SH3PXD2A, MELK, POLA1, CCP110, CDC16, XRCC5, USP34, CASP7, POGK, CDK5RAP2, GLUD2, NPY1R, IL4R, PDE6A, EXOC5, SEPTIN11, ME2,
CUL4A, TAP2, B2M, LPAR3, NEDD4, RBM19, NFX1, ZNF609, NCK1, RTCA, RDH8, XPC, MMP28, TJP2, ARL4C, ENDOD1, SCP2, ZNF197, CCNG1, UCP3, TFDP1, MAPK14, SPG21, SENP7, FNDC3B,
IDE, SEC23IP, PDZK1, PDS5A, MSANTD2, ADAM10, YWHAH, CYP2W1, PRMT2, FAM182A, TRPV2, METAP2, DUSP11, COPB2, SIPA1L1, ROCK2, DCAKD, RTP4, CDK5R2, ANKRD17, HSPA4, SENP6, VRK2, SMARCAL1, NUP205,
WNT5B, PABPC1, SLC39A6, CERS2, SACS, SPAG8, HLA-B, CAPRIN1, PAICS, AHNAK, PURA, PCID2, PDE8A, PALS1, MTO1, KRCC1, CWF19L1, PDCD11, PCBP1, ANP32E, PDE6B, FCHSD2, FAM171A1, FOLR1, AQR,
UBE2V1, ABCD4, BIRC7, RUFY1, NUP98, HBS1L, ALG8, CTSS, POLR1HASP, BACE1, GPR88, SIK2, SIX1, DLG1, RRP1B, MERTK, SCN5A, TXN, FNDC3A, FOXC1, C8orf44, CLNS1A, SLC52A1, ITGA6, GDF5,
TLX1, DDX46, CHRNE, ZNF135, TIMM23, KIF13B, TBC1D2, GRIA2, ATP10A, EED, NIPBL, UGP2, PTER, HSP90AA1, RACK1, CTNNA1, EFNB2, NHERF2, NSMAF, NUDT21, CTNNAL1, CCDC88C, SIK3, CRLF1, PBRM1,
PUM2, CAPN3, ITPRID2, MECOM, FAM120A, SMU1, NPAS3, MUC4, AKR1C3, PIBF1, TAF9B, SCTR, MACIR, MBD2, GNL1, TSR3, TLK1, DDR1, RAB4A, PRKDC, ZNF43, NPAP1, LINC00472, RFX5, FARP1,
MS4A2, RPS6KA3, MLLT10, RALB
